# Beta-Actin Mefs Adipogenic Conditions GSE130765 1

Organism: Mus musculus
Source: Enrichr library RNAseq Automatic GEO Signatures Mouse
Set type: genes differentially expressed between conditions of a GEO RNA-seq study

Up-regulated or higher (250):
1700024B05Rik 3830403N18Rik 9330159F19Rik Abca8a Acta2 Actg1 Actg2 Actn1 Actr3 Adamts12 Adamts2 Adgrf5 Aim2 Aldoa Alox5ap Angpt4 Ankrd37 Anxa4 Apol10b Arl5a Arrb1 Asb2 Atp1b1 Basp1 BB287469
BC025446 Bnip3 Bpnt2 C920009B18Rik Cacna2d1 Cacnb4 Calm2 Cap2 Capn6 Cav2 Cavin2 Ccbe1 Cd163 Celf2 Ces1d Ces1g Cfap47 Chchd7 Cnga2 Cnn1 Col1a1 Col1a2 Col3a1 Col4a1 Col4a2
Col6a3 Cox7b2 Cped1 Cpq Crlf1 Csgalnact1 Csrp1 Cxcl15 Cyb5a Cyp2b13 Cyp2b27-ps Cyp2c55 Cyp39a1 Cyyr1 Daam2 Dlg3 Dppa2 Dppa4 Egln3 Eif1ad15 Eif1ad7 Elavl2 Entpd1 Epha7 Fam111a
Fam162a Fat4 Fblim1 Fgl1 Fhl1 Fkbp9 Fndc3b Foxa1 Gabre Galnt17 Galnt18 Gapdh Gata3 Gcnt1 Ghr Glipr1 Glrx Gm10243 Gm10705 Gm11427 Gm13230 Gm14419 Gm2004 Gm5537 Gm5624
Gm773 Gm9732 Gnao1 Gng2 Golim4 Gpr15lg Gria3 H1f0 H60b H60c Hacd2 Hacd4 Higd1a Hmgcll1 Hoxa9 Hoxd4 Hsd17b7 Hspb2 Dap Il2rb Inpp5j Itga11 Itga5 Jcad Jmjd6
Kcna4 Kcnh2 Kdm5b Khdrbs3 Kif6 Klra4 Kpna2 Lmod1 Lpl Ltbp1 Ly6a Maged2 Mcfd2 Hgf Mettl21e Mgp Msi2 Msr1 Msx2 Mt3 Mtus1 Myadm Myl12a Myl6 Myl9
Mylk Naalad2 Nap1l2 Narf Nexn Nid1 Npas4 Npnt Npy1r Nxf3 Otor Padi3 Palld Pcdh1 Pcdh10 Pcdhb16 Pde4d Pde7a Pdgfrl Pgk1 Pla2r1 Plag1 Plekho1 Plod2 Pls3
Podxl Pon3 Pramel51 Prkar2b Prkcg Cap1 Prune2 Ptgs1 Rasl12 Rhox5 Rnaseh2c Rnf128 RP23-74O12.8 Rpl21 Rpl35a-ps2 Rpl35a-ps3 Rpl35a-ps4 Rpl35a-ps6 Rps3a2 Rps7-ps3 Rspo3 Rsu1 S1pr3 Sall1 Scd1
Scml2 Scrg1 Sdc2 Sdc3 Sdcbp Sec24d Sema3a Serpinb6b Spp1 Sh3bgrl Sipa1l1 Six1 Nat2 Slc40a1 Slc43a1 Slc49a3 Smoc1 Snw1 Socs2 Sparc Sparcl1 Srrm4 Stc1 Stk17b Svil
Sytl5 Tagln Tank Tbc1d8b Tent5a Tm9sf5 Tmco4 Tmeff2 Tmem47 Tmsb4x Tnc Tnn Tpm1 Tpm2 Tpm4 Tspan2 Ttc6 Wdr49 Xlr Zfp281 Zfp521 Zfp600 Zfp979 Zfp980 Zfp985

Down-regulated or lower (250):
2610318N02Rik, 5830417I10Rik, A4galt, Abat, Acaa1b, Actb, Adamtsl3, AI661453, Amigo2, Amph, Angptl4, Anpep, Hap1, Arnt2, Asphd2, Atf7ip2, Atp6v0e2, Atp8a1, Atp9a, Bace2, Bcam, Bcl6b, Bex1, Bicc1, Bmp2,
Bscl2, C1ql1, C2, Ca3, Cbs, Ccdc162, Ccdc166, Ccdc167, Ccng1, Cd34, Cdc42bpg, Cdk5r2, Cdkn1c, Cds1, Celsr1, Celsr2, Chodl, Chst10, Ckb, Clip4, Col8a2, Coro2a, Cracdl, Crip1, Csf2ra,
Cspg4, Cthrc1, Ctsf, Ctsz, Cxcl16, Cyba, Cygb, Dapk1, Dcp1b, Ddx43, Dipk1c, Dkk3, Dlgap3, Dmbx1, Dmrta2, Doc2b, Dsp, Dzip1, Efemp1, Efs, Eng, Entrep3, Epcam, Epha8, Ephx2,
Erdr1x, Espn, Fahd2a, Fam222a, Fcho1, Fgf7, Flt4, Flvcr2, Gbp4, Gbp6, Gbp9, Gfra4, GM21967, Gm28635, Gng4, Gprin1, Gpx7, Grem2, Gstt3, Gxylt2, H2-D1, H2-K1, H2-Q4, H2-Q5, H2-Q6,
H2-Q7, H2-T23, H2-T5, Hcn2, Hpse, Htatip2, Igdcc4, Irx2, Kank3, Kcnc3, Kcng1, Kcnj16, Kcnk5, Kcns3, Kcnt1, Kcp, Kif26a, Kif5a, Klc3, Lhfpl4, Lhx2, Lipe, Lipo3, Lmx1b, Lrfn1,
Lrp11, Lrrc3, Ltbp2, Man1a, Mapk13, Ebf3, Med12l, Mpzl2, Msx1, Mylip, Myrf, Neurl3, Nkd1, Nkx2-3, Nnat, Cnp, Nsg1, Osbpl6, Palm3, Pamr1, Pax6, Pck2, Pde8a, Pdlim4, Pdpn,
Phactr1, Phactr2, Phgdh, Phlda2, Pierce1, Pik3r5, Plek2, Pm20d2, Podxl2, Ppp1r36, Prdm6, Prkcz, Prr16, Prr7, Prxl2b, Psmb8, Psmb9, Ptges, Qng1, Rab15, Rapgef5, Rasl10b, Rbp1, Reep1, Rimkla,
Ripk3, Ripk4, Rnf227, Ror2, Rprml, Rps4l, Rspo1, Rtl6, Sarm1, Sash1, Septin3, Aig1, Sfrp1, Sgce, Shank3, Shmt2, Shtn1, Sirpa, Slc13a5, Slc16a2, Slc16a3, Slc22a17, Slc22a5, Slc25a48, Slc27a3,
Slc35f2, Slc38a4, Slc7a2, Slc9a2, Smagp, Sncaip, Sox13, Sox21, Spint1, Spint2, Spns2, Stc2, Synpo, Syt7, Tap1, Tap2, Tbx20, Tcf24, Tenm3, Tert, Tfpi, Tlcd5, Tlx3, Tmem100, Tmem141,
Tmem151b, Tmem200b, Tmem51, Tmtc1, Tnfrsf10b, Tpm3, Ttbk1, Ttll9, Ulbp1, Usp11, Vipr1, Wasf3, Wnt5b, Rad51, Ybx2, Zfp105, Zfp13, Zfp182, Zfp423, Zfp456, Zfp583, Zic1, Zic2, Zic4, Zscan22

Study: GSE130765
